# BRD-K84709232_Caffeic acid phenethyl ester_PC3_24.0_h_10.0_um

Organism: Homo sapiens
Source: Harmonizome dataset LINCS L1000 CMAP Signatures of Differentially Expressed Genes for Small Molecules
Set type: small molecule perturbation
Association: gene-small molecule associations by differential expression of gene following small molecule perturbation
Measurement: gene expression by L1000 assay

Increased expression (54):
GPRC5A, CA12, HSPA5, SERPINA1, CXCL2, SLC2A3, S100P, SFN, HMOX1, EPHX1, SLC2A1, SQSTM1, DDIT4, ADM, BNIP3, PLOD2, IER5, GCLM, PFKFB3, EIF1, CRYAB, FADS1, JCHAIN, PAPSS2, PTHLH,
P4HA1, C4BPA, PROM1, PLIN2, NUCB2, WIF1, RTN2, TLCD3A, LOX, SLC16A3, SLC75A1, GJA1, AK4, TRAM1, SRGN, SLC7A5, HSPA8, RNASET2, EGLN3, NPC1, HSPA6, HERPUD1, FOLR1, VEGFA, KRT17,
NDRG1, DNAJB9, GABRP, P3H2

Decreased expression (10):
APLP2 MXRA5 CXCL9 VCAN SVIL ROBO1 IL1B DPYSL3 GUCY1A1 TSPAN8
